Organism: Homo sapiens
Source: Harmonizome dataset LINCS L1000 CMAP Signatures of Differentially Expressed Genes for Small Molecules
Set type: small molecule perturbation
Association: gene-small molecule associations by differential expression of gene following small molecule perturbation
Measurement: gene expression by L1000 assay

Increased expression (29):
- 1060P11.3
- ANPEP (alanyl aminopeptidase, membrane)
- BASP1 (brain abundant membrane attached signal protein 1)
- CD24 (CD24 molecule)
- CEACAM7 (CEA cell adhesion molecule 7)
- CLDN7 (claudin 7)
- CYBA (cytochrome b-245 alpha chain)
- GPM6B (glycoprotein M6B)
- GRB10 (growth factor receptor bound protein 10)
- HTATIP2 (HIV-1 Tat interactive protein 2)
- IRS2 (insulin receptor substrate 2)
- KCNK1 (potassium two pore domain channel subfamily K member 1)
- MAFF (MAF bZIP transcription factor F)
- MAN1C1 (mannosidase alpha class 1C member 1)
- MFAP5 (microfibril associated protein 5)
- MT1E (metallothionein 1E)
- NCALD (neurocalcin delta)
- NEAT1 (nuclear paraspeckle assembly transcript 1)
- NPY1R (neuropeptide Y receptor Y1)
- NRCAM (neuronal cell adhesion molecule)
- PDGFRL (platelet derived growth factor receptor like)
- PHLDA2 (pleckstrin homology like domain family A member 2)
- PLA2G2A (phospholipase A2 group IIA)
- SFN (stratifin)
- SLC1A1 (solute carrier family 1 member 1)
- TENT5A (terminal nucleotidyltransferase 5A)
- TFPI (tissue factor pathway inhibitor)
- WASL (WASP like actin nucleation promoting factor)
- XIST (X inactive specific transcript)

Decreased expression (24):
MET TLK2 SPARC DSC3 SUPV3L1 TM4SF1 PLAC8 CHI3L1 ANXA3 IPO13 HAT1 DEFB1 TXNL4B NPTX2 PMAIP1 RBP1 ALOX5 BACE2 APOC1 IGL MOK TNFSF10 CTSH CCNE2

Set: BRD-K29983336_rondual-kinase-inhibitor_PC3_24_h_10_um
